Organism: Homo sapiens
Source: Harmonizome dataset LINCS L1000 CMAP Chemical Perturbation Consensus Signatures
Set type: small molecule perturbation
Association: gene-small molecule associations by differential expression of gene following small molecule perturbation
Measurement: gene expression by L1000 assay

Increased expression (301):
CD180, HERC6, PNLIPRP1, TUFM, EIF5, RHEBP1, SGK1, OCRL, MAP4K3, MEF2C, METTL9, BEX4, MARCHF6, PIK3C3, FBXO9, ASTN1, TUBB6, PTK2B, ENTPD3, NTAN1, PRSS21, GPRC5D, FEZ2, RGS20, CLPS,
RPRM, NKX2-5, EHD3, MSRB1, CEP170, SLC17A7, STX7, TICAM1, CIAO1, BRINP2, FAM20B, TMT1A, VPS35, VANGL1, TMED5, BAIAP3, NR2E1, CELA3A, PLPPR4, BTBD3, CXCR4, SHFL, SERPINI2, BDNF, FAM131A,
ATP12A, IRF5, NFE2, LMO3, NFATC4, RUNX1, POLDIP2, CLDN15, PNLIP, SLC14A1, LGI1, B3GALNT1, FCRL2, ETV1, TSEN34, IVL, SWAP70, TAF7, ST8SIA4, ITGA7, TOR1A, DOCK3, HYAL4, SYNGR1, OSBPL11,
OR51E2, FOXF2, NDUFAF5, LYL1, EPHB6, DDN, UNC45A, ATAD2B, APBB1IP, MYH10, GLI2, SCNN1G, MAPK3, CTNNA2, TBC1D9, CSK, SLC15A2, NPAS2, RAB8A, CDX4, TFEC, ETNPPL, GRIN1, PRKAR2A, ESPN,
STAM2, SHOC2, FABP4, PABPC4, PARP12, DNPH1, PRDM16, ANOS1, LANCL2, MN1, NT5C2, CTRB2, CA5B, ATP1A2, C1orf216, EGR2, ADRB3, ST3GAL5, PCDHB1, ALCAM, SNAP25, ECE2, PKLR, UTP14A, PIGO,
ATP2B3, CTSA, RAPGEF4, ZNF271P, CRK, CPA1, PNISR, AVPR1A, SPATA7, KIF20A, IL36RN, MYH6, SYN1, JAKMIP2, FGF3, PSMD12, MXI1, G6PC2, EEF1A2, CELA3B, BRAF, CORO1C, FGF13, ATP2A3, MSH2,
PGLS, TYMP, RSAD2, TCF4, TSC22D2, NTSR2, RBPJL, LMO2, AKT1, CYP2F1, AKAP7, TLE1, CSPG5, SLITRK5, SPINK2, GTPBP2, CHRNA9, SOX15, RAB3A, USP25, MATK, KCMF1, DNAJC16, UBE2I, OLFM1,
AFTPH, CYP2R1, FAM184A, NTS, OR2B6, MRAS, ODR4, DAAM2, BTG2-DT, ADAM17, POU5F1B, GDE1, ANKMY2, DPPA4, LIAS, NR4A2, FGR, CGA, TSPAN32, TTYH1, QPCT, DNAJA3, BLTP1, CCK, TLE3,
SH3BP4, SNX3, LTBP1, SEC63, NPTXR, MAPK8IP2, C10orf95, PLIN4, CPS1, HOMER2, P2RX7, PKD2L1, FGD1, CCL7, FHL3, NUDT9, SOAT2, MCL1, DLX4, AKAP12, RAPGEF3, RUVBL1, HEY1, PYGM, TTLL7,
RPS6KA3, SP110, TSLIG3A, DMD, TNPO1, CLN3, SV2B, SLC9A7, MAP2, SLCO1C1, DPF3, LRIF1, MBD4, TRIP13, CUBN, RAB11FIP1, IL36G, TMSB15A, SS18, PPP2CA, PEX11A, EFNA4, KIT, SLC2A9, FSD1,
SLC30A1, RAB3IL1, MARF1, FNDC11, TLE4, ZNF331, GABRG2, RAB7A, EXOC7, AQP5, TRIM33, CDK5, ZNF134, RASL10A, TMOD1, ABCD3, CDH10, TMPRSS15, LYPD1, ABI2, CTRL, GSTT2, NFYC, CELA2A, TEC,
FOXC2, OR12D2, EDA2R, CASP2, KCNC3, EBF2, ALG6, SIRPA, C6orf15, SH3GLB1, CASQ1, GULP1, IDS, ADGRB3, PLIN3, ZNF638, NANOG, HUS1, RPRD1A, EPHA5, NR4A1, SETD3, PDCD6, CNOT6, PEX19,
DUSP14

Decreased expression (339):
BCL7B IRX5 IL21R RPS25 ARHGAP26 POLR1D ATG16L1 RPL4 TMPRSS4 TSPAN15 CALCR GPR85 IL2RB KLRB1 OVOL2 GOSR1 PCNA HMGB1 EPHB2 SAP18 FAM13C RPS20 CYP7B1 TYMS TTLL5
TNF RPH3AL MINDY1 MAP3K13 ARSL LAMA3 NACA OR7A10 SLC25A38 BAIAP2L2 GNB5 SKAP1 CXCL5 TNFRSF25 RPL28 BDH1 CKS2 CCL5 MMP12 ITGA1 ADAM2 LSM5 CCR8 RPL12 SLAMF1
KDM5A GIMAP5 IL1RAPL2 GNLY SAC3D1 RHOA CCNB1IP1 RAB33A TNIK FRAT1 SAP30L-AS1 PAPPA2 GLB1L2 EPB41L5 IGSF9B DENND2D NME1 ALOX15B RPS3 GP6 RCAN3 CRYGB OR7E14P FAM110B CD3G
LZTS3 CCNJ GARRE1 ZPR1 EI24 IKBKB SLC43A1 CCR3 SSTR2 PARVA AACS NFKB2 PIK3CA ATP5MG TPT1 PUS3 TNFSF11 CUEDC1 GLYR1 DCPS LRRFIP2 PFN1 CMKLR1 SYN3 UGT8
ENO2 MYT1 NKAPD1 GMFG PCSK7 ARCN1 IL5 DPAGT1 TRAF2 CTF1 CCL15 CRCP STAT4 ZNF22 EDA DAXX TRIM15 BCL2A1 ATP5F1E CYRIB CCNT1 PTPN4 ICOS TAF5L TFF3
NPRL2 RORA NGDN STT3A C1S SLC2A4 PF4V1 GAS2 CAPN1 TBCD C2CD2L FOXA2 GLS2 GRAP2 RRM1 GTPBP4 P2RY10 RPL23A EVC IPCEF1 CDC42EP2 H2AX MINDY3 ST7 SMIM7
SLC18A1 BTF3P11 TBCA PIH1D1 CCDC88C POLD3 EEF1D CCT8L2 IFNW1 TNFRSF21 KLHL28 PPP1R13B PMS2P4 TCFL5 THYN1 C2 RPL11 ZNF202 CACNA2D2 PLPPR1 CYP24A1 TCP10L ABCA3 LGSN SNX19
GALK2 CTDSPL PCSK6 NCK1 CCNF CETN1 TOP3A LCK GYPC LTA TAX1BP3 EGFL6 RPL19 ZNF254 IFITM3 GALR1 EIF3H PPA1 RAB11A FAM149A TACR1 LSM12 MIS18BP1 CACNG4 TAP2
PROX1 AGR2 S100A6 COX6C TEX12 SHLD2 ATP5ME MS4A2 CHIA MCF2L2 NUFIP1 PARP2 AAR2 CYTH3 POGLUT1 LAD1 RPL14 BCL2 TSPAN4 ATP5IF1 A4GNT CCL4 TSPAN2 ANGPTL2 HELZ
CACNA1D KITLG RPL6 EBI3 ESF1 LINC03124 CLSPN AHCTF1 EGOT CSF1 NT5C3A SNRPD2 CALML4 RS1 CD2 MINAR1 CD247 COQ8A CXCR6 VIL1 KMT2A LINC01587 PLD1 CXCR2 LONP2
PGCKA1 SAR1A SUV39H2 SEC14L1P1 DLG5 ANKRD10 MRPL57 ASXL1 CHD7 PRSS50 ATP5PF PBOV1 DLEU1 CST7 CLDN4 DDX10 ABI3BP IL32 FCGR2A ZW10 KSR1 MYO3A CD8A CHEK1 OPLAH
EEF1A1 CDK12 PTMA PRDX2 FOXI1 NUDT15 GPATCH1 GIPC2 CD4 GNAS THAP1 LRCH1 CHI3L1 ATOH1 RBM7 SPARC CDC20 TUBB1 LRRN3 ULBP1 TAS2R1 SRCAP TRPA1 ACAT1 NMT2
CCL20 NKG7 SLC43A3 RNF32 GZMA NUMA1 MOG GPX7 BTG1 COX6B1 H1-6 SMCP HINFP RPL22 BCL2L14 KCTD9 VPS11 ADIPOR2 CHST3 LRCH4 ACAA1 EPHX3 UBE2L6 RPL10A LOC202181
SLC44A1 IFT46 PPIB BRD2 KLRD1 PROZ ASIC4 HOOK2 PPA2 SIRPB1 KRT33A SORBS2 HLA-DMA BUD23

Gene list: dihydroergotamine-mesylate
